PARG
Homo sapiens, Harmonizome dataset LINCS L1000 CMAP CRISPR Knockout Consensus Signatures

poly (ADP-ribose) glycohydrolase. Poly(ADP-ribose) glycohydrolase (PARG) is the major enzyme responsible for the catabolism of poly(ADP-ribose), a reversible covalent-modifier of chromosomal proteins. The protein is found in many tissues and may be subject to proteolysis generating smaller, active products. Several transcript variants encoding different isoforms have been found for this gene. [provided by RefSeq, Jan 2015] (NCBI Entrez Gene Database, 8505)

Link: https://ncbi.nlm.nih.gov/gene/8505
Set type: gene perturbation
Association: gene-gene associations by differential expression of gene A following perturbation of gene B
Measurement: gene expression by L1000 assay

Increased expression (250):
RPS4Y1, EIF1AY, AOC1, ADI1, KDM5D, HILPDA, CCNB1, SATB2, HPGD, PSIP1, DDX3Y, CLCA1, BEX1, GSTA4, LMO3, TFF3, SLC16A1, MAD2L1, CLDND1, S100A10, FCGBP, GATM, CEP15, ITGAE, ACAT1,
DCK, TMEM14A, SPINK4, NEBL, SERPINE2, CA4, FEZ1, EFEMP1, ALDH3A2, FXYD3, UGT2B17, FAM3C, CNTNAP2, PI3, SLC26A3, GJA1, SCRG1, PARM1, MPC2, APLP2, DUT, FAM162A, AHCYL2, CEACAM5, CPQ,
PEX2, SERPINI1, COPS4, PTTG1, MYBL1, ZG16, ADK, GPM6A, SDHD, PGAM1, THAP12, MS4A12, SPINK5, MT1E, GLUL, TMEM176A, RIMS3, AQP4, MSMO1, XYLT1, ACAA2, ZNF22, GFAP, DLEU1, ATP8A1,
RUBCNL, USP9Y, CEMIP, VAV3, NDUFAF4, KRT6A, PLEKHF2, CD69, SORD, GPR37, DNAJC15, TMEM267, ENPP2, PPA2, SLC5A6, HMGB2, PTGER4, RAP1GDS1, RHOA, EFHD1, GGH, CHEK1, JCHAIN, ADH5, RBM7,
YWHAH, PAQR3, SCD, MAP2K6, SERPINF1, SKIC8, PHYH, CXCL12, P3H2, RSL24D1, SLC35A1, RPS5, CD177, CYCS, TCTA, NOX1, CTNNAL1, DSCC1, H2AX, TSPAN7, PADI2, NAMPT, FRZB, NUDT11, MRPL48,
PLA2G2A, POSTN, IMPA2, VSNL1, FCER1A, SDHAF3, RELB, CYB5A, UQCRC2, FAR2, GINS2, NPR3, FABP7, ANKRD46, PTPN7, TP53I3, ITM2A, CRABP1, TMEM168, GPN1, DBF4, TRMT61B, BIRC5, ADORA2B, IGFBP5,
LXN, BMP7, HPGDS, ZFP36L2, TMEM38B, ELP5, SKP2, SH3YL1, FABP1, IGFBP4, COMMD8, CDC42SE1, BAALC, CHEK2, GTF2A2, RPA3, IDH3A, RLIG1, MYB, HEPH, LTA4H, CTNNB1, CD302, HIGD1A, SUCLG2,
LEFTY1, EIF4E, PLGRKT, CLCA4, CCNA2, TSPO, CSTA, PDSS1, PTPRN2, S100B, DET1, EAPP, ATP8B4, NTAQ1, TAGLN2, CEACAM7, MUC2, ZNF226, NUP37, FGF1, PTN, SAR1B, SNED1, KRT20, MTERF3,
YEATS4, CYP26A1, DAZAP2, MBIP, PRELID3B, SMYD3, POLE3, C11orf71, ELOVL6, HOPX, HMGCR, NTS, KRT19, CDKN3, ATP5F1C, PCK2, ASNSD1, CDK1, CCP110, ANGPT1, YWHAQ, CA14, PCSK6, ANKRD49, SUMO3,
GUCY2C, HADHA, TCTN1, DCXR, PSMA2, ETHE1, NUDT21, RAB11A, RARRES1, CD200, RAD23B, PPP2R5C, VDAC3, EMP3, SGPP1, NOC3L, DMXL1, GINS1, CDH3, SELENOT, BIN2, CLIC3, PTP4A2, TMEM183A, IGFBP2

Decreased expression (250):
HSPA1A, XIC, MGLL, TFPI2, LYPD1, ATF3, NFKBIE, VNN1, CDKN1A, ESR1, WT1, FABP4, PLA1A, CASP10, SMC1A, PLAAT3, CRISP3, PDZK1IP1, CYP4B1, ANO1, G0S2, GNA11, DEFB1, ATP9A, TBC1D8,
PFKFB3, CPM, CXCL9, MYH10, BRD4, TNFSF10, GAREM1, ADGRG2, CTSL, ZMYND8, MET, LRRFIP1, CLDN1, KLF6, MVP, KRT23, LIMCH1, DUSP5, MX1, RBPMS, BCHE, PXDC1, MMP7, MTUS1, GBP2,
GDF15, ELK3, PXDN, BST2, TNFAIP3, RBMS1, OSBPL10, L1CAM, PDPK1, IFIT3, BTG1, TUBA4A, RAI2, CSGALNACT1, CARD10, BTG2, ACTN1, ISG15, NEAT1, SLPI, TAP1, AKAP12, NPAS2, GADD45A, NPR1,
FILIP1L, HMOX1, ANXA3, RGS5, AMDHD2, CFB, SCGB2A1, LY6E, KLK11, BHLHE41, RGL1, IFI44, GULP1, GBP1, IRF7, MITF, ADGRG6, RND3, PLAAT4, INAVA, TBC1D9, BBX, UPK1B, SCGB1D2, NUDC,
SKIC2, ARHGAP29, IFI16, LCN2, MCAM, ETS2, THOC2, CXCL10, EIF5B, PSCA, LEPROT, GNG11, ACSL1, ERG, RRAD, DUSP4, IFI27, MUC16, MAFB, AHNAK2, TMPRSS4, VWF, BAG3, LAMB3, PLEKHA5,
KYNU, ECM1, FGFR1, ARNT2, SOWAHC, IL6R, REEP1, CRK, AMIGO2, ZFP36L1, ITGA6, DNAJA3, EFNA1, RSAD2, GPRC5B, CILP, APOL1, PALMD, KLK5, CLU, CXADR, PROM1, USP47, LIMS1, JUP,
QPCT, PMEPA1, PLXNB2, CTSA, RBM47, NXN, SOCS1, ZNF91, GNG12, KLK10, IL7R, AMOTL2, MEOX1, ANKRD11, JAK1, IER5, MLXIP, CLGN, CTDSPL, BRD2, IFI44L, AZGP1, SLIT2, RAPGEF2, ATG2A,
PARP12, ITGA3, MBL2, SLC43A3, CHD4, IARS2, DEPP1, EPB41L2, ZKSCAN1, OAS3, GUCY1A1, SGK1, MAP4K4, ZYX, HECA, INPP4B, FAM50A, IFI6, IGF1R, HSPA6, SIK1, CAV2, RRP12, BAZ2B, SASH1,
RETREG1, PLK2, TIPARP, TNFRSF10B, EEF1A2, SPRY1, CD81, PTPN3, FNDC3B, FBXO21, GALNT6, HERC5, RNF167, BTN2A1, CYBB, GOLGA4, C3, DDX21, TXLNA, IGF2R, RRAGD, REC8, MOAP1, CEBPB, HSPH1,
ST3GAL1, DNAJA1, NVL, EIF6, IRF1, LAMP1, TUBB6, DOCK9, GARS1, KLF5, QPRT, MGRN1, SORBS1, NEU1, MBNL2, PTP4A3, STAT1, PSMD2, MAST4, ICAM2, ST6GAL1, CUX1, NAV2, HSPB8, TM4SF4
